STAC2
Homo sapiens, Enrichr library LINCS L1000 CRISPR KO Consensus Sigs

Set type: genes differentially expressed after knockdown, knockout, mutation or overexpression of the named gene
Resource: https://maayanlab.cloud/sigcom-lincs/#/Download

Up-regulated or higher (245):
SPTSSA, TCTN3, CRYL1, GNLY, NDUFB5, GZMA, TJP2, CRIP2, PSMB3, IDH2, PLGRKT, MSMO1, AOC1, ACSF2, KCNE4, AKR7A2, CST7, KLK6, FGFR3, KYAT3, CCL5, CAPG, COX7B, UQCRQ, COX7A2L,
AIF1, KLK7, TARP, EPCAM, GATA6, STAR, DUSP22, TMEM38B, PSPH, SORD, ACTA2, SAR1B, PPP2R3C, CTNND1, HSDL2, NQO1, TYMS, TM9SF3, CENPU, GAPDH, TMEM14A, CTSH, ARHGEF12, MPP1, HPF1,
SHTN1, TNS3, KIFAP3, ECI2, SERPINE2, TCF21, POLB, DIRAS3, SHLD2, MXRA7, ENC1, CPVL, LTF, VCAM1, GALNT3, NMU, PTGDS, MYRF, TST, SORL1, JCHAIN, PLEKHF2, AGA, ITGAV, SCML1,
EVI2A, NPRL2, TSPAN8, FRZB, SLC14A1, SCRG1, AKR7A3, RPL26L1, HMGCS2, CD2, ACSL5, ARL3, GFAP, ASF1A, TPSB2, LGALS2, SKP1, ECHS1, EPHA4, SGMS1, RFK, GLRX5, ITGB3BP, NCOA4, ID4,
HTRA1, ANAPC15, SDC1, HPGD, AMDHD2, MINPP1, FUCA1, EAPP, PBLD, AK4, SMPDL3A, NSL1, RAB33A, SERPINA1, GLO1, CLCN3, MARCKSL1, GOLM1, COMMD8, IL2RB, MAT2B, PTTG1, ABCC4, TMEM106C, PID1,
SUPV3L1, MED7, NEK2, GATM, CNIH1, APOBEC3G, GALNT1, LGALS3, RPL29, NBL1, SCD, SEC23A, HSD11B2, KLK10, CCR5, CEMIP, STEAP1, GPX2, NDP, ZDHHC6, PRKCI, GJA1, TUBB2A, COPS4, BANK1,
ANXA4, FCER1A, FXYD3, TPSAB1, HEPH, FTH1, TRAPPC2L, KLK8, MRPL48, NAT1, CDH1, RAD23B, CCNC, MCM6, TYRP1, PUF60, RPP30, GHITM, CETN2, NUSAP1, ALDH6A1, ARG1, MICAL2, TMEM106B, HAX1,
CD48, GZMB, ADI1, CDCA4, GLB1L2, TMEM176A, RPA3, RETREG3, LST1, EAF2, RPL36, NDRG3, SLC4A4, CCNG1, TMEM176B, FABP7, ADD3, CCNB1IP1, MOSPD1, PRDX4, UBL3, CDKN3, SNAI2, CEBPA, LMO4,
RPS5, SOX9, GSTO1, CHN2, WT1, EFNB2, CKB, MAD2L1, RHOC, PLS3, TIMM9, TNKS2, PLAAT4, PPP2R5C, GJB1, EPHX1, COX15, RNASE1, GGH, HPRT1, VPS26A, DCXR, FLG, NPM3, GLUD1,
EGR3, TRIB2, HOPX, PSMG2, HNMT, CTNNAL1, NR2F1, VDR, TMEM14B, COX5B, TYRO3, DSP, SMYD2, FERMT1, ALOX5, RGS10, PFDN5, TMEM59, BAMBI, DCK

Down-regulated or lower (248):
ACACB, ACKR1, ACKR3, ADAMTS1, ADAMTS3, ADGRL2, ADIPOQ, AFF1, AKAP12, AKR1C1, AKR1C2, ALDH1A2, ANGPT2, ANKRD11, ANXA1, AOC3, APOD, ARMCX1, ARMCX2, ARMCX3, ASAP1, ATP1A2, BAG3, BEX4, BRD2,
CACNA2D2, CALCA, CARMIL1, CASP2, CCND2, CCNL1, CD163, CD36, CD40, CD55, CD93, CDCP1, CDH19, CELF2, CFD, CHD4, CHD9, CHEK2, CHGB, CHRDL1, CNOT4, COL15A1, CPE, CRABP2, CRYAB,
CSAD, CTSZ, CUX1, CXCL1, CXCL5, CXCL6, CXCL8, CYB5R2, CYP4B1, DDX21, DDX3Y, DLC1, DMXL2, DNAJC2, DNMT3A, DPT, DUSP4, EEF1A2, EGFL6, EHD3, EPB41L3, ESYT1, FABP4, FABP5, FBLN2,
FBN2, FGB, FGFR1, FHL1, FLII, FN1, FNDC3B, FOXO1, FZD10, G0S2, GABRE, GAL, GALNT14, GLUL, GNAS, GOLGA8A, GPC3, GSPT1, HEATR1, HIP1, HNRNPA1, HNRNPDL, HSPA1A, HSPB8, HSPH1,
IFI16, IGF2BP3, IGF2R, IL1B, IL6, IRS2, ISG15, ISG20, JADE1, JMJD6, KDM5D, KPNB1, KRT13, KTN1, KYNU, L1CAM, LAMB1, LAMP3, LIMCH1, LPL, LRRC37A3, LRRFIP1, LUC7L3, MAGEA1, MAGEA12,
MAGEA3, MAGEA4, MAGEA6, MAOA, MEOX2, MFAP4, MGLL, MGP, MKNK2, MLXIP, MMP3, MSN, MT1X, MTUS1, MVP, MX1, MYC, MYH11, MYO1B, MYO5C, NBEA, NBPF10, NDN, NELL2, NETO2,
NINL, NKTR, NOLC1, NOTCH2NLA, NOVA1, NPIPB3, NR4A2, NRCAM, OLFM1, OPHN1, OSBPL10, OXTR, PAM, PBX3, PCDH9, PCM1, PELI1, PFKFB3, PHIP, PIP, PLCB4, PLIN1, PLTP, PMP22, PNISR,
PNN, POLG2, POLR3E, POSTN, PPP1R1A, PRAME, PROM1, PRPF8, PTBP2, PXDN, RAB11FIP1, RABEP2, RBM25, RBM26, RBMS1, RBP4, RET, RETREG1, RFX7, RGS5, RPS4Y1, RSRC2, SACS, SAMD4A, SCAF4,
SCUBE2, SETBP1, SFRP1, SH3BGRL3, SLC39A6, SLC43A3, SLC6A15, SLTM, SORBS1, SPRR3, SREK1, SRSF10, STAT6, STC1, SVIL, SYBU, SYNGR3, SYNM, TAC1, TBC1D9, TCIM, TENT5A, TFF1, TFPI2, TGFBR2,
TGFBR3, TGM2, THBD, THBS4, THSD7A, TLN1, TLR2, TMCC1, TNC, TNFRSF10B, TNNC1, TPBG, TPD52L1, TSPYL5, TTC28, UCP2, USP7, WDR19, YBX3, ZBTB20, ZNF160, ZNF423, ZNF721
